# TTK knockdown 96h A375

Organism: Homo sapiens
Source: Enrichr library L1000 Kinase and GPCR Perturbations
Set type: genes differentially expressed after knockdown, knockout, mutation or overexpression of the named gene
Resource: https://clue.io/

Up-regulated or higher (300):
ABCC8, ABCC9, ADAM22, ADAMTS6, ADAMTSL2, ADCY1, ADPRH, ADRA1A, ADRA1D, AHI1, ALX4, ANGEL1, ANKLE2, ANKRD53, APC2, ARMCX4, ASCL3, AVPR1A, B3GAT3, BPNT1, BTRC, C2CD2L, C8orf44, CAB39L, CASD1,
CBFA2T2, CCDC57, CCDC93, CCKAR, CCL17, CDK13, CDKL5, CDX4, CHD5, CHRNA4, CHRNE, CLDN11, CLDN14, CLEC4M, CMA1, CNKSR1, CNTN2, COL19A1, CRHR1, CROCC, CRYGC, CSH1, CSH2, CSHL1, CTC1,
CTIF, CYP2U1, DAGLA, DCAF13, DCAF4, DCC, DDR1-DT, DIPK2B, DKFZP434C153, DMC1, DOCK10, DOT1L, DPY19L1P1, DRD2, ECE2, EDRF1, EEF1G, EFR3B, ELP6, EMX1, ERICH1, ETV3, EXO5, FBXW10B, FBXW4P1,
FCN2, FETUB, FFAR3, FGF23, FGF3, FGF9, FGFR4, FLJ13224, FLJ42627, FN3K, FOLR3, FOXP3, FUT9, GBX1, GCK, GCNT4, GFOD2, GH1, GH2, GLRA1, GNAT2, GNRHR, GOLGA2P5, GP9, GPR173,
GPR22, GPR27, GPR3, GPR50, GRIA4, GRIN1, GRIN2A, GRIP1, GRPR, GUCY1A2, H2AC18, H2AP, H3C12, H4C4, H4C7, H6PD, HCG4, HCRT, HLA-DOA, HOXB1, HOXB8, HR44, HSD17B1, HSD17B14, HTR1A,
HTR7, ID2B, IFNA21, IFNA6, IGFALS, IL10RB, IL21, IL23A, IL4R, INO80D, INSRR, IRS4, JAK3, KCNJ9, KDM8, KLF17P1, KLHL35, KPLCE, KREMEN2, KSR1, L2HGDH, L3MBTL1, LARGE1, LATS1, LDLRAD4,
LHX3, LOC100130354, LOC100131298, LOC100294145, LOC157562, LOC284244, LOC441204, LOC729164, LOC92249, LPA, LPAL2, LRRC3, LRTM1, MADD, MAGIX, MAP3K9, MBL1P, MC3R, MCFD2, MEAK7, MIP, MRPL41, MTMR8, MTNR1B, MTRF1L,
MUSK, MYEF2, MYF5, MYO15A, MYO7B, N4BP2L1, N4BP3, NAG18, NALF1, NDST2, NEU3, NEUROD2, NEUROD4, NEUROG3, NOVA2, NPFFR1, NPPC, NPVF, OMP, OR10H3, OR2F1, OR2H2, OR7C1, OXT, PARVA,
PAX3, PAX4, PCDHA3, PCDHA5, PCDHB1, PCDHGA3, PDZD7, PHKG1, PITPNM3, PKD1L1-AS1, PKDREJ, PLEKHG3, PLK3, POLR1C, POU3F3, POU6F1, POU6F2, PPIA, PRAMEF12, PRDM2, PSG11, PSMD5, PTGER3, PTK6, PVT1,
QPCTL, RAB40AL, RAP1GAP, RASAL2, RBPJL, RCVRN, RGR, RHO, RIF1, RNF170, RORB, RUNX2, SEMA3D, SERPINE1, SH2D3A, SHBG, SIRT3, SLC12A4, SLC25A14, SLC45A2, SLC7A4, SLC8A1, SLC9A3, SLIT1, SLIT3,
SMC5, SMG6, SP3P, SPIDR, SRSF11, SSX5, ST8SIA2, SUZ12P1, SYT12, TACR1, TAF13, TAT, TBC1D1, TBC1D29P, TCF20, TCP10L3, TECTA, TEX13B, TEX28, TGFB3, THRB, TMEM151B, TNK2, TOM1L2, TRPM1,
TSKS, TUB, UBXN1, USP22, VPS53, WIPI2, WNT11, WRNIP1, ZFP2, ZMIZ2, ZNF154, ZNF205-AS1, ZNF224, ZNF235, ZNF287, ZNF343, ZNF460, ZNF549, ZNF550, ZNF667, ZNF771, ZNF778, ZNF79, ZNF81, ZZEF1

Down-regulated or lower (300):
A4GNT, ABCD4, ACSBG1, ACTR1B, ADAM20, ADGRE3, AGFG1, AGGF1, AKAP13, AKAP5, ALK, AMELX, AMH, AMOT, ANGPTL7, ANK1, ANKS1B, ANP32CP, AP4M1, ARHGEF16, ARSB, ASIC3, ATF6B, B3GALT1, B3GALT5,
BCO1, BECN1, BMP6, BTBD7, C5AR2, CABP5, CACNB1, CADPS, CAPN5, CASR, CCDC106, CCDC177, CCDC33, CCDC70, CCHCR1, CCL16, CCT8L2, CD101, CDH20, CDK10, CENPO, CFL1, CHAF1A, CHST3, CIB2,
CLCN5, CNKSR2, CNOT3, CNTN6, COMMD10, COX10, CPLX2, CPS1-IT1, CPSF6, CRADD, CRISP1, CSNK1G1, CSTF1, CTAGE1, DARS2, DBP, DCAF15, DDB2, DDO, DDX28, DET1, DHX35, DIAPH2-AS1, DLEC1, DNAJC11,
DSCR4, DUS2, DUSP14, EDDM3A, EEF1A1, EFCAB11, EPM2A, ERG28, FAM182B, FAM86C1P, FANCA, FASLG, FBXO22, FEV, FHL3, FOXE3, FOXL1, FTSJ1, FZR1, GALT, GAPDH, GINS3, GK2, GLE1, GLP1R,
GLP2R, GLUD2, GNPAT, GNPDA1, GOLGA6A, GPR135, GPR75, GRIN2B, HEXA-AS1, HLA-DRB6, HR, HSPA1L, HSPA8, HTR1D, HTR4, HTR6, IARS2, IFNA14, IGHG1, IMPACT, IMPG2, KALRN, KBTBD4, KDELR1, KIF1C,
KIF22, KIR2DL2, KIR3DL1, KIR3DX1, KRT37, KRTAP5-9, LDHAL6B, LFNG, LHCGR, LILRA5, LINC01587, LMO1, LOC100130741, LOC440792, LRRC20, LY6G6E, MAGEB4, MAP2K5, MAP3K13, MARK2, MED20, MEF2D, METAP1, METAP2, MIF,
MLL4, MLNR, MMP20, MOGAT2, MORC1, MUC8, MYCBP, MYCNOS, MYF6, MYH15, MYOZ3, NACA2, NAGA, NCLN, NECTIN1, NFKBIB, NHEJ1, NHLH2, NME8, NUDT13, NUDT7, NUP54, NYX, OGG1, ONECUT1,
OR2J2, OR2W1, OTUD7B, OTULINL, OXSM, P2RY1, PADI4, PARP3, PCDHB12, PCDHB13, PCID2, PCYT1A, PEX12, PIAS2, PIGO, PKD2L1, PLA2G3, PLCH1, PLK1, PLXNA2, PML, POLDIP3, POLR3F, PPP2R2B, PPP2R3C,
PPP2R5A, PPP5C, PRKAA2, PRORP, PROZ, PRUNE1, PSME3, PSORS1C1, PTTG2, PXN, RASA1, RBBP9, RCC1L, REST, RFC1, RGSL1, RHPN1-AS1, RNF122, ROS1, RPGRIP1, RPL21, RPL23A, RPL27, RPL32, RPL41,
RPL7A, RPL9, RPLP0, RPS10, RPS12, RPS13, RPS14, RPS15, RPS15A, RPS18, RPS27, RPS3A, RPS4X, RPS6KA4, RSPH14, RUVBL1, RXRB, S1PR2, SARS2, SEMA4G, SENP2, SH3BP2, SIRT5, SLC24A1, SLC2A8,
SLC5A4, SLC6A2, SMG5, SMIM2, SNTB2, SPACA1, SPINT3, SPTB, SRP9, SSX7, SULT1B1, TAAR3P, TADA2A, TADA3, TAF1C, THTPA, TINF2, TMCO1, TMCO6, TMED10, TMEM177, TMEM33, TPT1, TRGV5, TRMO,
TRPM3, TTLL4, TTLL5, TUBA1C, TYW1, U2AF2, UBC, UBQLN3, UCP3, UTS2, VIPAS39, WDR25, WDR62, WRAP73, ZBP1, ZBTB7C, ZCCHC4, ZDHHC3, ZFP64, ZNF212, ZNF324B, ZNF35, ZNF671, ZNF710, ZSCAN32
